Organism: Homo sapiens
Source: ChEA3 benchmark signatures
Content: genes that go up after a single transcription factor is knocked out, knocked down or overexpressed (GEO study)

Genes (166):
AFAP1, APOLD1, ARHGAP11A, ARHGEF18, ARL4C, ARMCX3, ASF1B, ASPM, ATP6V1A, B3GLCT, BASP1, BCAR3, BLM, BORA, BRCA2, CA2, CABLES2, CALB2, CCNE2, CD1C, CD320, CDC25B, CDC42EP3, CDKN2C, CEBPZOS,
CENPI, CEP72, CKAP2, COL18A1, CTSC, CYBRD1, DCBLD2, DLEU1, DLEU2, DNAJC3, DPYSL2, DROSHA, DSP, DTL, DTX3L, EEF2K, EFNB2, EMC7, EMP1, ERCC5, EXOSC8, EXPH5, FLI1, FOXM1, FZD7,
GINS1, GPALPP1, GPC6, GTF2F2, H4C3, HACD2, HERC5, HINT3, HPCAL1, HSPH1, HTRA1, IER3, IER5, IFIT1, IFIT2, IFIT3, INSR, IPO5, IRX3, JAM2, KBTBD6, KHDRBS3, KLF4, KRT80, LAMP1,
LINC00973, LMNB2, LTBP1, MAGT1, MCOLN1, MED4, MGLL, MMGT1, MTDH, MZT1, NALF1, NECTIN3, NFIL3, NIPSNAP3A, NTAQ1, NUP155, NXN, OASL, OBI1, PAN3, PKN1, PLEKHA2, PLEKHF2, PLPPR2, PMAIP1,
PMCH, POGLUT2, POLD1, POMP, PRKCSH, PRSS23, PXYLP1, RBM38, RETREG3, RIPK4, RMI1, RPS27L, RRM2, RSPH10B2, RXRA, SAC3D1, SACS, SAP18, SERPINA1, SF3A2, SH3KBP1, SKA3, SKP2, SLC22A4, SLC2A1,
SLC30A7, SLC31A1, SLC35A3, SLC44A1, SLC46A3, SLC5A3, SLITRK5, SNX30, SOAT1, SPC24, SPRY1, SPRYD7, SRPX, SSR3, STK24, STT3A, SUCLA2, TCF19, TEX30, TFDP1, TIMP2, TM9SF2, TMEM200B, TMEM33, TMEM97,
TPRA1, TRIM16, TRIM59, TRMT2B, TSHZ3, TXN, UBAC1, UCHL3, UFM1, UGCG, UHRF1, UTP14C, WDR76, XPO4, ZBTB34, ZNF367

Experiment: TP63 MUT HUMAN GSE8646 CREEDSID GENE 1016 UP
